Organism: Homo sapiens
Source: Enrichr library Sciplex Drug Perturbation Signatures 2025
Set type: genes differentially expressed after treatment with a drug or compound
Resource: https://jaspar.elixir.no/

Up-regulated or higher (496):
ATF7IP, EIF4G3, SEC14L1, TLE5, SLC39A6, NPC1, DGCR2, BCL2L1, PCDHB16, RABEP1, TMPRSS4, LRPAP1, KANSL1, ANK3, GPRC5A, CDK17, FOSL2, RAMP3, PSEN1, MAPK10, RYK, AHI1, ASXL1, LSR, SDC4,
WAC, UBAP2, MYH14, SPOPL, FNDC10, ELF3, MIDEAS, MACROD2, TNRC6A, ARSD, RABEP2, MDGA2, ATOSA, ABCC5, ARRDC1, LATS2, B3GALNT2, NUSAP1, SLC25A25, GNGT1, R3HDM1, ZFAND6, PIGL, NCAM2, DENND2C,
FRMD5, WWOX, SELENOI, SLC38A1, PER2, ASTN2, TSLIG1, NRP1, BRD10, ACIN1, NRCAM, SLC25A24, ARMH4, KCNK2, KAZN, FUT8, PUDP, PTPN21, RASSF8, GNB1, KRT18, ATP6V0A1, ANO6, GREB1L, UGDH,
MBOAT1, PPP1R9A, TOR1AIP1, ZHX3, HILPDA, PHTF2, ABCA5, ALCAM, LMBR1, SMIM14, CRY2, PDCD4, LONRF2, GAK, ZMYM5, AKIRIN1, ADSS2, GAN, TTLL10, PEX13, THRB, UBE2H, COPG2, LARGE1, TUBA1A,
METRN, DHCR24, PRICKLE2, UBE2I, LDLR, EIF2AK3, NRG3, PRRC2C, SLC30A5, PRNP, STC2, ITPKC, BOLA1, EPS8, PLCXD3, ATG4B, APOD, SLC24A3, MYH9, MAML3, TOB1, FAM107B, SEC11A, CAPN8, FRMD3,
PERP, TRPC4AP, EEIG1, ULK1, DGKD, ST6GALNAC2, H4C8, MED12L, ZFYVE9, NEBL, RRBP1, UBR4, BMPR2, SLC6A6, RNF24, RAP1B, GPR157, USP54, ZBTB4, DIP2C, ZSWIM6, CLIP1, PALLD, LMCD1, ERO1A,
DRAM1, COL4A5, RNF19A, NELFA, MCEE, DOCK8, MYO1E, JMJD1C, ZBTB10, TAF13, TNRC6B, TUFT1, RABGAP1L, SMYD2, DYNLL1, ATP6V0D1, KPNA6, DHX32, AK3, DLC1, ZZEF1, POLR1A, SPOP, NICOL1, MLLT3,
TPD52, LPP, TMTC2, RPS6KA3, UBE2G1, PPM1H, FNDC3B, FXYD3, GNB5, MALRD1, SGMS1, SRPK1, TMEM164, ENAH, MBOAT7, RAPH1, ITPRID2, LITAF, GRAMD1A, SEMA5A, GLI3, TSPAN3, GNS, SYT1, PARD3B,
PPP2R5E, PPIL2, SPTSSB, CRK, IREB2, TBC1D8, PODXL, WEE1, CDK6, ERC2, DENND6B, CNKSR3, KRT8, CLIC4, ADRM1, CHST12, GULP1, GLCE, ZNF280D, COMMD1, HS6ST3, FBXL17, TNKS2, PTMS, ZC3H8,
WDR45, MAP3K1, HNRNPF, NECTIN2, CNBP, CERS2, ICA1, HERC1, ERBB4, ACER2, CRY1, QRICH1, ATRAID, ADIPOR2, PNKD, IRS1, ATP8A2, TYW1B, ZNRF2, TMED10, MCFD2, UBE4B, TADA3, STARD10, PTPRG,
MSI2, SLC12A2, WDR20, OSBPL9, RBM23, TNRC18, PPP3CA, RGS6, NINL, CTSD, TPBG, LUC7L, CAAP1, ELOVL2, SDK1, CRYBG1, HIF1A, ZNF804A, SLC2A1, NAALADL2, SNX14, ARHGEF12, PAPOLA, ENTREP1, LCORL,
SEPTIN7, RETREG3, PPM1D, GLB1, NCOA3, AUP1, INVS, FMNL3, PACS1, RDX, FAM168B, CDPF1, ELOF1, UGCG, CDC14A, PPP1CB, SREBF2, MBNL1, HLA-E, GSR, CPEB2, QSOX1, HSPB1, POLD3, BCAS3,
ARFGEF1, CPA6, SMARCC1, NCEH1, PITPNC1, FLNB, CSAD, PIGU, PKM, BCAP31, NHS, EEF1A2, CSTPP1, GNAI2, CTR9, EVL, ATP6V0B, MCCC1, PBRM1, EXOC7, NEDD9, GALNT11, CDC27, LURAP1L, GIPC1,
RAB31, ABL2, GLG1, PSPC1, SPTBN2, SCUBE2, FLYWCH1, COA1, PICALM, MORF4L1, CASZ1, USP25, DSTN, DCDC2, HYCC2, CHFR, TRIM37, PHLPP1, NUCB2, LPIN1, LYPD3, SYTL4, STX12, TPM4, ATP8B2,
JAK1, SLC19A2, KIF1B, HSCB, H2BC5, CTBP2, FBXL5, PLXDC2, CALCR, MAGI3, ARHGAP24, GPBP1L1, ERN1, RSBN1, TMEM135, JUND, PTPRF, GSN, STARD13, TRAF3IP2, DTNA, WDR33, PISD, SENP2, FGF13,
TIMP3, PPP1R13B, PHLPP2, MDM2, H2AC6, KLF6, TMEM131L, CCDC83, DUSP16, FAM168A, SSH2, CKAP4, DDB2, CYP20A1, ELAPOR1, ESR1, SLC6A14, MREG, EPHA6, CHPF, TBC1D9B, KPNA1, STK38, NUMA1, FERMT2,
UBE2B, ARL15, SMCR8, NEDD4L, COX6C, EXOC4, GPC6, GDE1, MYO6, ABHD3, CNOT6L, TBC1D9, SQSTM1, NELFCD, BECN1, USP32, NFAT5, TRAPPC9, DDX42, PLD3, LPIN2, CST3, SLC38A2, TMEM64, ZFYVE1,
HMGCS1, CD151, ATP1B1, TRAFD1, PAWR, ATRX, ATE1, GATA3, SPG11, MYOF, N4BP2L2, LGALS3, ITGB5, ADAM17, HYOU1, PIK3CB, INPP4B, SLC35E1, CUEDC1, MTPN, PTPRK, LTBP1, ECT2, FZD6, FBXL20,
BASP1, LMNA, LCOR, SULF2, BCAR3, UBTD2, MAP3K3, UBE3D, FRYL, RGS22, SMC6, CLPTM1, GLCCI1, RERE, VMP1, PARD6B, MCC, SINHCAF, EMB, DIAPH3, SLC5A6, SLC1A5, RILPL1, SUMO2, SLC26A2,
SPIRE1, SFXN2, CAMSAP2, REPS1, YWHAG, IDE, KDELR2, DNAJB6, DOCK6, PDZRN3, PKP4, BAG3, RNF213, PRAG1, MECOM, HERC4, IGFBP5, LDOC1, RNF139, RABGAP1, MORF4L2

Down-regulated or lower (500):
ACTG1, ACTN4, ADGRG6, ADNP, AGAP1, AGO3, AGR2, AHCTF1, AKAP13, ANAPC5, ANKRD11, ANP32B, AP3D1, APBB2, APP, APPBP2, AREG, ARHGAP11B, ARHGAP35, ARID1A, ARPC4-TTLL3, ARSG, ASAP1, ATAD2, ATIC,
ATP2A2, ATP5MC2, ATP9A, AVL9, AZIN1, B2M, B4GALT1, BAZ1A, BAZ1B, BAZ2A, BCAS1, BCL2, BMP7, BMPR1A, BPTF, BRCA1, BRD4, BRF1, BRIP1, CAPZB, CBX3, CCND1, CCT2, CCT3, CDC42BPB,
CDC42SE2, CDC73, CDK19, CDT1, CENPB, CENPP, CEP192, CEP350, CEP55, CGGBP1, CHEK2, CHURC1, CIZ1, CKAP5, CLSTN1, CLTC, CMC2, CMIP, CMTM4, CNOT1, COG8, COMMD10, COPB1, COX8A, CRIM1,
CSE1L, CSNK1A1, CSNK1D, CTNNA1, CUX1, CXXC5, CYB561, CYB5B, CYBA, DCAF5, DCAF7, DDX5, DDX56, DDX6, DEK, DFFA, DIP2B, DLGAP5, DNAJB14, DNAJC22, DNAJC5, DNM1, DOP1B, DPY19L4, DSCAM,
DSPP, DYNC1H1, EIF2AK2, EIF2S1, EIF2S3, EIF3B, EIF3I, EIF4B, EIF4E, EIF4G1, EIF5, EIF5AL1, ELK4, EMCN, EMP2, EMSY, EPC2, EPRS1, ERBB3, EVI5, EZR, FAF1, FAM193B, FANCA, FANCI,
FBXL18, FNBP1, FNBP4, FOXP1, FZR1, G3BP1, GABPB2, GAPDH, GATAD2A, GEMIN5, GFRA1, GGA2, GLO1, GLYR1, GNAQ, GNPDA1, GOLGA2, GRB2, GREB1, GSE1, GTF3C2, H3-3B, HDAC2, HDAC4, HDGFL3,
HDLBP, HEATR6, HELLS, HELZ2, HIBADH, HIP1, HIPK2, HLCS, HM13, HMGN1, HNRNPAB, HNRNPU, HP1BP3, HSP90B1, HSPA4, HSPA8, HSPH1, IARS1, IFI27, IFI6, IFITM3, ILF3, IMMP2L, INO80, IPO7,
JARID2, JPT1, KAT6B, KCNK6, KDM3B, KHDRBS1, KHSRP, KIAA0319L, KIF11, KIF18B, KIF21A, KIF4A, KLHL22, KMT2A, KMT2C, KRIT1, KTN1, KYNU, LARP1, LARP1B, LLGL2, LRIF1, LRP10, LRRC1, LYN,
MAGED2, MAP3K20, MAP3K5, MARCHF6, MARK3, MAST4, MBD5, MBTD1, MED13, MED13L, MED29, METTL15, MGMT, MIPOL1, MKI67, MON2, MRPL13, MRPS18B, MSH2, MSH3, MTDH, MTMR1, MUSK, MYL6, MYO5A,
MYO5C, MYO9A, MYO9B, NAA15, NAA25, NAA35, NAP1L1, NCAPG2, NCKAP1, NCOA2, NDUFAF6, NHERF1, NHP2, NHSL1, NIPAL2, NOL11, NOLC1, NPM1, NRIP1, NSD1, NSMCE2, NT5C2, NUCKS1, NUDCD1, NUFIP2,
NUP210, NUP214, NVL, OGA, OST4, P4HB, PABPC1, PARD3, PARP14, PBX1, PBX3, PDS5A, PFDN4, PFKL, PGGT1B, PHF21A, PHIP, PIEZO1, PIP4K2A, PKN2, PLCB1, PMEPA1, PMP22, POLG2, POM121C,
POTEF, PPHLN1, PPM1E, PPP1R10, PPP1R21, PPP2R5C, PPP4R3A, PPP6R3, PRC1, PRDX5, PRKCA, PRKCI, PRKD2, PRKDC, PRKRIP1, PRLR, PRMT2, PRPF6, PRPF8, PRR11, PRR14L, PSMC5, PSMD12, PSMD6, PSMF1,
PTGES3, PTMA, PTP4A2, PTPN1, PTPRA, PTRH2, PUS7, R3HDM2, RAB3GAP2, RACK1, RAD18, RAD21, RAD51C, RANBP17, RAPGEF1, RBL1, RBM25, RBM33, RBM39, RERG, RFWD3, RHOBTB3, RIGI, RNF103-CHMP3, RNF130,
ROCK1, ROCK2, RPL10A, RPL12, RPL14, RPL15, RPL23A, RPL27A, RPL29, RPL30, RPL31, RPL32, RPL34, RPL35, RPL35A, RPL38, RPL39, RPL7A, RPL7L1, RPLP0, RPLP1, RPLP2, RPRD2, RPS14, RPS17,
RPS18, RPS2, RPS24, RPS25, RPS28, RPS3, RPS4X, RPS5, RPS6, RPS6KB1, RPS7, RPS8, RPS9, RREB1, S100A10, SAMD1, SARS2, SASH1, SBNO1, SCAPER, SCCPDH, SENP6, SETDB1, SEZ6L2, SF3B3,
SFI1, SGCG, SHANK2, SHISA9, SIDT1, SKA2, SLC16A6, SLC25A5, SLC2A13, SLC39A11, SLC7A2, SLX4IP, SMARCA4, SMARCA5, SMC5, SMG7, SMIM44, SND1, SNW1, SNX4, SON, SPIDR, SPIRE2, SPTBN1, SPTLC2,
SRRM1, SRRM2, SRSF4, SRSF7, SSR1, STAT1, STK24, STX8, SUCLG2, SUMF1, SYAP1, SYNCRIP, SYNE2, SYPL1, SYTL2, TAF3, TAF4, TAF7, TANC2, TAOK3, TASOR2, TBC1D5, TBCA, TCAF1, TCERG1,
TCF7L2, TET2, TFF1, TFRC, TGFB2, THADA, THOC2, THRAP3, TK1, TLN2, TNPO1, TNPO2, TNPO3, TOPBP1, TPM3, TPR, TPT1, TRAPPC12, TRERF1, TRIM33, TRIM56, TRIP12, TRIR, TRPM7, TRRAP,
TUBA1B, TUBB, TUBD1, TUG1, TXN2, TYW1, U2SURP, UBE2D2, UBE3C, UBL3, UBR5, UBTF, UBXN2A, UIMC1, UNK, UPF2, URM1, USP6NL, VAV2, VKORC1L1, VPS35, WAPL, WASHC5, WDHD1, WDR43,
WDR59, WNK1, WSB1, WWP2, XPO1, XPOT, XRCC5, YME1L1, YWHAB, ZBTB35, ZC3H18, ZC3HAV1, ZFHX3, ZKSCAN1, ZMYND8, ZNF106, ZNF217, ZNF292, ZNF518A, ZNF627, ZNF638, ZNF91, ZNFX1, ZNRF1, ZNRF3

Set: MCF7 ENMD-2076 L-TARTARIC ACID 100NM 24H
